Organism: Mus musculus
Source: Enrichr library TF Perturbations Followed by Expression
Set type: genes differentially expressed after knockdown, knockout, mutation or overexpression of the named gene
Resource: http://www.ncbi.nlm.nih.gov/geo/

Up-regulated or higher (264):
Abcg2, Abracl, Acta2, Actb, Actc1, Actg1, Actn1, Adgrl2, Ajuba, Akap12, Amd1, Ammecr1l, Anp32b, Anxa3, Arid1a, Arpc2, Asf1a, Atp5pb, Basp1, Bex1, Bex4, Bud31, C1qbp, Cald1, Calm2,
Calr, Cbfb, Ccn2, Ccng1, Ccnl1, Cct5, Cct6a, Cd164, Cd81, Cdh1, Cdk2ap1, Cdk8, Cfl1, Chordc1, Cited2, Clptm1l, Clu, Cnn2, Cnn3, Cop1, Csnk1a1, Cst3, Ctbp2, Ctnna1, Ctnnb1,
Cul1, Cul4b, Cxxc5, Dcaf12l1, Ddx17, Ddx39a, Ddx3x, Ddx5, Dhx15, Dnaja1, Dsp, Dusp6, Eef1b2, Ei24, Eif1, Eif2s1, Eif2s2, Eif3a, Eif3e, Eif3f, Eif3g, Eif3i, Eif4h, Enc1, Eomes,
Ero1a, F2r, F2rl1, Fat1, Fem1b, Fgf5, Fgfbp1, Fkbp9, Fnta, Fscn1, Fundc2, G3bp2, Gbp2, Gdi2, Gja1, Gnai3, Gnas, Gnl2, H3f3b, Hmgn1, Hnrnpa2b1, Hnrnpab, Hnrnpc, Hsp90ab1, Hspa5,
Hspa8, Hsph1, Igfbp2, Impdh2, Ints5, Kdm1a, Kpna2, Krt18, Krt8, Larp1, Larp4b, Larp7, Lasp1, Lgals1, Lpar6, Lpp, Lrp2, Lrpap1, Mak16, Mapk1ip1l, Mat2a, Morf4l1, Morf4l2, Mrfap1, Mrpl39,
Mtcl1, Myadm, Myh10, Myl12a, Nae1, Ndufb11, Nfyc, Nme2, Noct, NR1I4, Nudcd2, Nudt4, Ociad1, Otud6b, Pabpc1, Pabpn1, Pawr, Pcbp1, Pcbp2, Pdcd10, Phlda1, Phlda2, Plekhg2, Plin2, Plp2,
Ppp2ca, Ppp2r1a, Pprc1, Prom1, Prtg, Psmc2, Ptpn12, Rab5a, Rab6a, Rac1, Ran, Rap1a, Rap1b, Rapgef2, Rbbp7, Rbm7, Rbms1, Rbmxl1, Reep3, Rheb, Rnps1, Rpl14, Rpl15, Rpl18a, Rpl22,
Rpl23, Rpl23a, Rpl26, Rpl27, Rpl3, Rpl35, Rpl4, Rpl5, Rpl7a, Rpl9, Rps11, Rps13, Rps14, Rps17, Rps18, Rps20, Rps23, Rps26, Rps28, Rps4x, Rpsa, Rtn4, S100a10, S100a11, S100a6,
Sall4, Sem1, Serp1, Serpinh1, Sfpq, Sfr1, Sgk1, Slc25a3, Slc2a1, Slc2a3, Smad4, Sparc, Spin1, Sptan1, Srrm2, Srsf2, Srsf3, Srsf5, Srsf7, Ssr3, Strn3, Sycp3, T, Tab2, Taf9,
Tagln, Tax1bp3, Tceal8, Tceal9, Thbs1, Timm23, Tjp1, Tma7, Tmem165, Tmem88, Tmsb4x, Tomm20, Tpm1, Tpm4, Tpt1, Tra2b, Trim28, Tsc22d1, Tsr1, Tuba1a, Tuba1b, Tubb6, Ubc, Uba52, Uqcrc2,
Utp3, Vbp1, Vcl, Vim, Wasf1, Wdr3, Wdr77, Wnk1, Wsb1, Ythdc1, Ythdf2, Zc3h11a, Znhit6, Zwint

Down-regulated or lower (260):
Acly, Ahcy, Aldoa, Apex1, Arl6ip1, Atp5f1a, Atp5f1b, Atp5f1e, Atp5mc2, Atp5mc3, Atp5mf, Atp5pd, Atp5po, Atp6v0d1, Atp6v1f, Banf1, Bax, Bex3, Birc5, Bnip3, Bsg, Btf3, Canx, Ccnb1, Cct7,
Cct8, Cdc37, Cdk1, Chchd10, Chchd2, Cks2, Clk1, Cops6, Cox4i1, Cox5b, Cox6a1, Cox6c, Cox7a2, Coxfa4, Dctpp1, Ddit4, Dek, Dnmt3b, Dnmt3l, Dppa4, Dpy30, Echs1, Eef1d, Eef2, Eif3k,
Eif4a1, Eif4b, Eif5a, Elob, Erh, Exosc7, Fabp5, Fau, Fbl, Fbxo5, Fdps, Fkbp4, Fth1, Galk1, Gapdh, Gas5, Get3, Gldc, Glo1, Gng3, Got1, Gpx1, Gpx4, Gsta4, Gstp1,
H2az2, H3f3a, Hat1, Hint1, Hk2, Hmgb1, Hmgb2, Hmgcs1, Hnrnpa1, Hnrnpf, Hsp90aa1, Hspd1, Ifitm1, Ifitm2, Ifitm3, Isyna1, Kars1, Klhl13, L1td1, Ldha, Ldhb, Lsm4, Lsm5, Mcm7, Mdk,
Mif, Mkrn1, Mrpl12, Mrpl18, Mrpl24, Mrpl42, Mrps16, Msh2, Msh6, Msmo1, MT2A, Myl6, Naca, Nasp, Ndufa2, Ndufa3, Ndufa6, Ndufa7, Ndufc1, Ndufs2, Ndufs6, Ndufv3, Nedd4, Nedd8, Nhp2,
Nme1, Nop10, Nsun2, Nt5dc2, Nucleolin, Nudc, Nutf2, Ost4, Otx2, Paics, Park7, Pbdc1, Pcna, Pdia3, Pfkl, Pfn1, Pgam1, Pgk1, Phb1, Phc1, Pigq, Pim2, Pkm, Pmm1, Polr2i,
Polr2k, Pou5f1, Ppia, Ppid, Ppp1ca, Ppp4c, Prmt1, Prps1, Psat1, Psma4, Psma7, Psmb2, Psmb3, Psmb5, Psmb6, Psmb7, Psmc3, Psmc5, Psmd8, Ptch1, Ptges3, Ptma, Qdpr, Ranbp1, Rars1,
Rcc2, Rfc5, Rpa1, Rpl10, Rpl10a, Rpl11, Rpl12, Rpl13, Rpl13a, Rpl19, Rpl22l1, Rpl24, Rpl32, Rpl36, Rpl36al, Rpl36a, Rpl37a, Rpl38, Rpl41, Rpl8, Rplp0, Rplp1, Rplp2, Rps10, Rps12, Rps15,
Rps19, Rps2, Rps24, Rps25, Rps27l, RPS4XP3, Rps5, Rps6ka6, Rps7, Rps9, Rrm2, Ruvbl2, Sap30, Sars1, Sdhb, Tdh, Sec61g, Set, Sinhcaf, Skp1, Slc25a5, Slc7a3, Snhg3, Snrpd1, Snrpd2,
Snrpd3, Snrpe, Snrpf, Snrpg, Snx2, Sqle, Srm, Srsf1, Stip1, Stmn1, Syce2, Taldo1, Tars1, Tbcb, Tecr, Tfrc, Timm13, Tpi1, Trh, Tuba4a, Twf2, U2af1, Ube2c, Ube2s, Ube2t,
Ubxn1, Uchl3, Uhrf1, Upp1, Uqcr11, Uqcrh, Usp28, Vcp, Ywhae

Set: NEUROG3 OE MOUSE GSE3653 CREEDSID GENE 1658
Study: GSE3653
